Bosentan (hydrate)_SW 900
Homo sapiens, Harmonizome dataset Tahoe Therapeutics Tahoe 100M Perturbation Atlas

Bosentan (hydrate) perturbation in SW 900 cell line (Tahoe Therapeutics)

Set type: drug perturbation
Association: gene-drug perturbation associations by differential expression of gene following drug perturbation
Measurement: gene expression by RNA-seq

Increased expression (100):
- NAMPT (nicotinamide phosphoribosyltransferase)
- NPM1 (nucleophosmin 1)
- CXCL8 (C-X-C motif chemokine ligand 8)
- GBE1 (1,4-alpha-glucan branching enzyme 1)
- HSP90B1 (heat shock protein 90 beta family member 1)
- HSPA5 (heat shock protein family A (Hsp70) member 5)
- HSP90AB1 (heat shock protein 90 alpha family class B member 1)
- CANX (calnexin)
- PLOD2 (procollagen-lysine,2-oxoglutarate 5-dioxygenase 2)
- TRIO (trio Rho guanine nucleotide exchange factor)
- FAM13A (family with sequence similarity 13 member A)
- RBPJ (recombination signal binding protein for immunoglobulin kappa J region)
- P4HA1 (prolyl 4-hydroxylase subunit alpha 1)
- SLC5A3 (solute carrier family 5 member 3)
- ZNF292 (zinc finger protein 292)
- HILPDA (hypoxia inducible lipid droplet associated)
- ERO1A (endoplasmic reticulum oxidoreductase 1 alpha)
- NAP1L1 (nucleosome assembly protein 1 like 1)
- RNF145 (ring finger protein 145)
- KDM3A (lysine demethylase 3A)
- PGK1 (phosphoglycerate kinase 1)
- PTMA (prothymosin alpha)
- ENO1 (enolase 1)
- CADM1 (cell adhesion molecule 1)
- WDR45B (WD repeat domain 45B)
- NEK7 (NIMA related kinase 7)
- KCNMA1 (potassium calcium-activated channel subfamily M alpha 1)
- PRELID2 (PRELI domain containing 2)
- INSIG2 (insulin induced gene 2)
- HNRNPH1 (heterogeneous nuclear ribonucleoprotein H1)
- HELZ (helicase with zinc finger)
- LCORL (ligand dependent nuclear receptor corepressor like)
- LIMCH1 (LIM and calponin homology domains 1)
- SLC2A3 (solute carrier family 2 member 3)
- GOLGA4 (golgin A4)
- TRA2A (transformer 2 alpha homolog)
- CD109 (CD109 molecule)
- PLIN2 (perilipin 2)
- TMSB4X (thymosin beta 4 X-linked)
- SPAG9 (sperm associated antigen 9)
- UBA6 (ubiquitin like modifier activating enzyme 6)
- DHX15 (DEAH-box helicase 15)
- AFDN (afadin, adherens junction formation factor)
- QKI (QKI, KH domain containing RNA binding)
- NUP58 (nucleoporin 58)
- ESYT2 (extended synaptotagmin 2)
- SPTBN1 (spectrin beta, non-erythrocytic 1)
- OGA (O-GlcNAcase)
- RBM39 (RNA binding motif protein 39)
- NUCKS1 (nuclear casein kinase and cyclin dependent kinase substrate 1)
- HSP90AA1 (heat shock protein 90 alpha family class A member 1)
- RAD21 (RAD21 cohesin complex component)
- YME1L1 (YME1 like 1 ATPase)
- MRPS6 (mitochondrial ribosomal protein S6)
- ERRFI1 (ERBB receptor feedback inhibitor 1)
- ARL6IP1 (ARL6 interacting reticulophagy regulator 1)
- PDIA3 (protein disulfide isomerase family A member 3)
- SOD2 (superoxide dismutase 2)
- CSDE1 (cold shock domain containing E1)
- FHIP1A (FHF complex subunit HOOK interacting protein 1A)
- BIRC3 (baculoviral IAP repeat containing 3)
- YWHAE (tyrosine 3-monooxygenase/tryptophan 5-monooxygenase activation protein epsilon)
- SEPTIN7 (septin 7)
- CALM2 (calmodulin 2)
- MARCHF6 (membrane associated ring-CH-type finger 6)
- BNIP3 (BCL2 interacting protein 3)
- PSMD14 (proteasome 26S subunit, non-ATPase 14)
- BTAF1 (B-TFIID TATA-box binding protein associated factor 1)
- EIF3A (eukaryotic translation initiation factor 3 subunit A)
- SUCO (SUN domain containing ossification factor)
- MGAT5 (alpha-1,6-mannosylglycoprotein 6-beta-N-acetylglucosaminyltransferase)
- HSPD1 (heat shock protein family D (Hsp60) member 1)
- LRRFIP2 (LRR binding FLII interacting protein 2)
- RLF (RLF zinc finger)
- FMNL2 (formin like 2)
- WDR43 (WD repeat domain 43)
- S100A6 (S100 calcium binding protein A6)
- BNIP3L (BCL2 interacting protein 3 like)
- RAB1A (RAB1A, member RAS oncogene family)
- TENT2 (terminal nucleotidyltransferase 2)
- PPP1CB (protein phosphatase 1 catalytic subunit beta)
- AKAP12 (A-kinase anchoring protein 12)
- TPD52 (tumor protein D52)
- STC2 (stanniocalcin 2)
- PDIA6 (protein disulfide isomerase family A member 6)
- EYA1 (EYA transcriptional coactivator and phosphatase 1)
- PPP2R5E (protein phosphatase 2 regulatory subunit B'epsilon)
- NOP58 (NOP58 ribonucleoprotein)
- DNAJC3 (DnaJ heat shock protein family (Hsp40) member C3)
- PTK2 (protein tyrosine kinase 2)
- OSBPL8 (oxysterol binding protein like 8)
- RIOK3 (RIO kinase 3)
- FXR1 (FMR1 autosomal homolog 1)
- AP3B1 (adaptor related protein complex 3 subunit beta 1)
- CLINT1 (clathrin interactor 1)
- B2M (beta-2-microglobulin)
- PPP2R2A (protein phosphatase 2 regulatory subunit Balpha)
- PJA2 (praja ring finger ubiquitin ligase 2)
- RPL23 (ribosomal protein L23)
- XPO1 (exportin 1)

Decreased expression (100):
GAPDH, EXT1, VCL, NRP1, PTGS2, FN1, GLIS3, CYP1B1, OSMR, TMEM156, NTN4, FTH1, HMGA2, PHLDA1, TFPI, ABCA1, RAB31, KSR1, NRG1, SYT1, ITGA2, TBC1D8, SMAD3, CDH11, ATP2B1,
CD44, SHB, WWTR1, NHS, NR3C1, P4HB, FNDC3A, PALLD, EGR1, PDLIM5, FHL2, RUNX2, MT2A, SEPTIN9, CPEB4, NPAS2, CD55, GPCPD1, POLR2A, HS2ST1, ETV6, ZC3HAV1, ITGA1, LRP5, HIPK2,
DCBLD2, MAP1B, SMOX, PLEKHA5, NCOA7, MCTP2, SVIL, FOXP1, AOPEP, ANKRD28, LOC102724023, AHRR, PITPNC1, GLCCI1, VMP1, SPRED2, ZNF644, NDRG1, FAM20C, TSC22D1, BICD1, RBMS1, VEGFA, SIPA1L1, SEC31A,
ERN1, SLC38A2, FAF2, NPC1, ATP2B4, ACTN1, CAB39, WDR1, COPA, RNF213, FTL, GPATCH2L, SMURF2, NAV1, FAM3C, UBE2R2, RAB10, TOP1, TGFB1, SOS1, DUSP5, LTBP1, THBS1, EPN2, FOSL2
